Organism: Mus musculus
Source: Enrichr library SysMyo Muscle Gene Sets
Set type: genes differentially expressed in disease samples or models against controls
Resource: http://sys-myo.rhcloud.com/

Down-regulated or lower (46):
- Qki (quaking, KH domain containing RNA binding)
- 1700082M22Rik (RIKEN cDNA 1700082M22 gene)
- 5730455P16Rik (RIKEN cDNA 5730455P16 gene)
- Bltp2 (bridge-like lipid transfer protein family member 2)
- Grm4 (glutamate receptor, metabotropic 4)
- Csde1 (cold shock domain containing E1, RNA binding)
- Ppm1k (protein phosphatase 1K (PP2C domain containing))
- Ddx6 (DEAD-box helicase 6)
- Cdh17 (cadherin 17)
- Hsp90b1 (heat shock protein 90, beta (Grp94), member 1)
- Asb15 (ankyrin repeat and SOCS box-containing 15)
- Bpnt2 (3'(2'), 5'-bisphosphate nucleotidase 2)
- Ide (insulin degrading enzyme)
- Cenpa (centromere protein A)
- Lims1 (LIM and senescent cell antigen-like domains 1)
- Pdap1 (PDGFA associated protein 1)
- Prkaa2 (protein kinase, AMP-activated, alpha 2 catalytic subunit)
- Pdpr (pyruvate dehydrogenase phosphatase regulatory subunit)
- Igkv4-57 (immunoglobulin kappa variable 4-57)
- Gpam (glycerol-3-phosphate acyltransferase, mitochondrial)
- Malat1 (metastasis associated lung adenocarcinoma transcript 1 (non-coding RNA))
- Mc2r (melanocortin 2 receptor)
- Nr2c2 (nuclear receptor subfamily 2, group C, member 2)
- Asb5 (ankyrin repeat and SOCs box-containing 5)
- Ppig (peptidyl-prolyl isomerase G (cyclophilin G))
- Cyp4a31 (cytochrome P450, family 4, subfamily a, polypeptide 31)
- Cxcr2 (C-X-C motif chemokine receptor 2)
- Tuba4a (tubulin, alpha 4A)
- Nipsnap2 (nipsnap homolog 2)
- Epm2aip1 (EPM2A interacting protein 1)
- Ubxn2a (UBX domain protein 2A)
- Scin (scinderin)
- Alkbh8 (alkB homolog 8, tRNA methyltransferase)
- Klhl28 (kelch-like 28)
- Cib4 (calcium and integrin binding family member 4)
- Sspn (sarcospan)
- Ganc (glucosidase, alpha; neutral C)
- Hopx (HOP homeobox)
- Tas2r108 (taste receptor, type 2, member 108)
- Ppp2r3a (protein phosphatase 2, regulatory subunit B'', alpha)
- Tspan13 (tetraspanin 13)
- Myh6 (myosin, heavy polypeptide 6, cardiac muscle, alpha)
- Tob1 (transducer of ErbB-2.1)
- Akap9 (A kinase anchor protein 9)
- Pkia (protein kinase inhibitor, alpha)
- Tmx4 (thioredoxin-related transmembrane protein 4)

Gene set: MGS950 Murine age8wk heart isoproterenol induced cardiomyopathy v exercise induced cardiac hypertrophy GSE18801
Study: GSE18801
